Organism: Homo sapiens
Source: Enrichr library RNAseq Automatic GEO Signatures Human
Set type: genes differentially expressed between conditions of a GEO RNA-seq study

Up-regulated or higher (249):
SDS BHLHE40 TFRC SERINC5 DNAJC19P5 PAPSS2 LMNA MICAL2 DPYD ACP5 ETV3 TNFAIP3 TGFBI TANC2 ZFAND5 DAPK1 METRNL MBOAT1 TAGAP PLAUR CXCL3 FILIP1L ANXA2 MCTP1 FXYD6
GAS7 RP11-10L12.2 GPNMB MYBL2 SLCO3A1 CD44 PLEKHG2 NR4A3 CDCP1 NFKBID MAP1B CRTC3 GBP2 NR4A1 ASAP1 SLC16A10 UNC5B KNL1 VCAN THBS1 BIRC3 ANTXR2 LAMB3 LCP2 IL1B
NIBAN2 VANGL1 MKI67 PBX3 HLA-DQB1 CD9 CLIP4 KDM6B TGIF1 CTNNB1 BTBD19 PLIN2 CNN2 SERPINB8 DAB2 SIK1 NEDD9 GCNT1 MCL1 FCGR2C IQGAP2 CCL5 HLA-DQB2 IFI30 CCL20
FCGR2B ZNF365 NFKB1 JUNB FOS FCAR SLAMF7 DOCK5 EGR2 EMILIN2 OTUD1 SH3BP5 SESTD1 ABL2 SNTB1 TMEM26 ANKDD1A IQCN SLFN13 DDX3Y ABLIM3 NCAM1 CD72 S100A4 KCNAB2
PLEK MAPK6 ZNF331 CRYBG1 RPS4Y1 HLA-DPB1 BTG2 KLF10 PRC1 ANXA1 GAPT NR4A2 KLF4 CCL3 FOSL2 CCL4 BTG1 CPM RARA TP53INP2 SLC39A8 CD74 SERPINB2 CXCL8 GABARAPL1
CD109 AHR ANKH KIF13A SLC36A1 ACKR3 TREM1 RGCC CPNE8 SEL1L3 OSM TXLNGY GLIPR2 LONRF3 LGALS3BP PMP22 EYA2 ABCA1 DOCK1 RASGEF1B MAT2A PHACTR1 FLNA ERRFI1 EGR3
CD83 SIGLEC1 TNFRSF21 KIAA1614 KYNU ARL4C FAM53C RASGRP3 PTPN22 SASH1 NFIL3 CCRL2 TOP2A CXCL2 CLEC5A IQGAP1 ZFP36 PLP1 CD36 STX11 HBEGF EREG GAS2L3 LYZ SH3PXD2A
TNFAIP2 ZNF804A ARHGEF3 NAMPT TPX2 CCL2 STX4 FYN ZSWIM4 FPR3 VPS37B GNA13 PTGS2 CD300E OLR1 MT1G TNS1 NME8 IL7R WIPF3 ARHGAP18 TAMALIN TNFRSF11B CD38 ICAM1
ARID5B MAMLD1 MS4A6A VAV3 IL1RN PPP1R15B FRRS1 DUSP1 IL1R1 S100A10 AQP9 CCL3L3 TMEM88 MYO5A TREML4 MTND5P32 JAML KCNE1 FNDC3B SMPDL3A NDEL1 COLEC12 ADAMDEC1 DNMBP CRYAB
PLAU MXD1 MEF2D TIPARP CIT IL6 VIM PLXNC1 KLF6 NDRG1 CHMP1B ATF3 PRLR CCDC170 AHNAK ALCAM XYLT1 FN1 MMP19 MSR1 OR9A4 RUNX3 FOSB EGR1

Down-regulated or lower (250):
AC009237.8, AC024560.3, AC145212.1, ACKR2, ACKR5, ACP6, ADGRG1, ADORA3, ADRB1, ADRB2, AIDA, AL513412.1, AMOT, ANKRD16, ANKRD34A, ANKS6, ANKZF1, ARHGAP12, ATM, ATP10D, ATP5IF1, ATP6V1G2, BATF3, BHLHE41, BIN1,
BLNK, BMI1, BST2, BTK, C11orf24, C12orf75, C1orf174, C1orf50, C2orf68, CA8, CBR1, CBX8, CCDC121, CCDC144CP, CCDC89, CH17-472G23.4, CHCHD7, CHD1L, CHD7, CICP27, CLK4, COA4, COMMD3, COQ9, CRELD1,
CSF1R, CSKMT, CSTF2T, CTTNBP2, DDTL, DHRS1, DHTKD1, DIAPH2, DISP1, DLG2, DOCK8-AS1, DPH2, EBI3, EMILIN1, EML5, EPHB3, EPOP, ERCC3, EXOSC1, FAM157A, FAM177B, FAM50B, FAR2P2, FASTK, FCGR1BP,
FGD2, FGFR1OP2, FGL1, FNBP1L, FOXP2, FRG1CP, FUBP1, FZD8, GALNT4, GATM, GCNT2, GDAP1, GIMAP5, GIPC3, GLCE, GNPAT, GOLGA8B, GPN3, GSTM2, GSTM5, GTF3A, H1-12P, H2AJ, H2BC18, H2BC21,
H3C10, HARS2, HCG27, HDAC7, HELQ, HERC2P4, HSD17B1, IFI16, IGKC, IL6ST, INKA1, IPCEF1, IRAG1, IRAG2, IRF2BPL, ITM2C, ITPR2, ITPRIPL2, JRKL, KBTBD12, KHDC4, LAT2, LPAR5, LPAR6, LRRFIP1P1,
LUC7L3, MAGEF1, MAGOHB, MAST3, MCF2L, MEIS1, MEP1A, MEST, MIA2, MILR1, MKNK1, MLXIPL, MOGS, MOV10L1, MTERF4, MTUS1, NCKAP5, NIF3L1, NLRC4, NPR2, NSUN5, NSUN5P1, OFD1, OR52N4, PAQR7,
PCDH12, PDIK1L, PEX12, PIAS3, PIP5K1B, PKD1L1, PLAG1, PLK2, PNISR, PPFIA3, PPM1N, PPP1R2P4, PPP1R3C, PPP1R3G, PRMT5, PRR5, PRSS12, PYGO2, RANBP6, RASGEF1C, RBM48, RBM6, RGL3, RGS14, RHOF,
RNASET2, RNPC3, RP1-152L7.5, RP1-34B20.21, RP11-1070B7.3, RP11-176H8.1, RP11-248C1.3, RP11-755J8.1, RPP21, RPS6KA1, RUBCNL, RUMY1, SALL1, SCFD2, SELPLG, SETBP1, SH3BP5L, SHOC1, SIGLEC8, SIPA1, SKIDA1, SLC2A5, SLC9A9, SMARCA1, SNAPC3,
SOWAHD, SPECC1L, SPNS2, SRGAP2, ST6GALNAC3, STAMBPL1, STX10, SUN1, SYT17, TBC1D22A, TCEAL1, TEX14BP, TLN2, TLR1, TLR10, TLR6, TMEM242, TMIGD3, TRIM3, TRIM36, TRMT1, TRMT13, TSC22D4, TSLIG2, TSPAN7,
TTC13, TTC14, TTC9C, TTI1, TUBBP5, UPF1, USP39, VARS1, WASH6P, WDR77, WNK3, ZBTB26, ZFP62, ZFYVE9, ZNF23, ZNF248, ZNF594, ZNF691, ZNF767P, ZNF780B, ZNF830, ZNG1C, ZNG1E, ZRANB2, ZSCAN12

Set: Non-Inflammatory Diffuse Pontine Dipg GSE115397 1
Study: GSE115397
